Organism: Homo sapiens
Source: Enrichr library LINCS L1000 Chem Pert
Set type: genes differentially expressed after treatment with a drug or compound
Resource: https://clue.io/

Up-regulated or higher (126):
ABCC3, ABCG1, ABL1, AGTR1, AKR1C1, AKR1C2, AKR1C3, AMIGO2, ANXA4, APLP2, APOD, AREG, AZGP1, BBX, BNIP3L, CALCOCO1, CAMLG, CCNG2, CD44, CD59, CDKN1C, CHMP2A, CPD, CST1, CTSC,
CYBRD1, CYP1B1, DDX3Y, DEGS1, DHCR24, DIAPH2, EPAS1, F5, FAXDC2, FDFT1, FEZ1, FLRT3, GALC, GJA1, GLS, GPX3, GPX4, GRN, H2AC6, H2BC12, HEXA, HGSNAT, HLA-E, HPGD, HTATIP2,
IER5, IFI27, IGFBP2, IRS2, ISG15, ITGA3, ITGAV, KRT18, LDLR, LEPROT, LGALS3BP, LRP10, LXN, MAF, MAFF, MAGED2, MAOA, MAP1B, MARCHF6, MMP7, MSMO1, MTMR11, NNMT, NPEPL1, NTS,
OPTN, ORAI3, P4HTM, PBX1, PDGFC, PLPP3, PSMB8, PTGS2, PTPRM, QPCT, RAP1GAP, RBKS, RELB, RNF128, RPS27L, RRAS, SCD, SCNN1A, SDC4, SELENOP, SFTPA2, SH3BGRL, SIDT2, SLC12A2, SLC1A1,
SLC67A1, SMAD3, SPINT2, TFPI, TFPI2, TGFBR2, TIMP1, TIPARP, TM4SF1, TM4SF20, TM4SF4, TMEM135, TMT1A, TNFRSF10B, TNIP1, TP53I3, TRAPPC6A, TRIM22, TSKU, TST, TXNIP, WDR45, YPEL5, ZBTB16, ZNF226,
ZNF589

Down-regulated or lower (165):
GTSE1, MIS18A, PHGDH, CDCA4, CCNF, AURKB, S100A8, CENPF, HMMR, PSAT1, RNASEH2A, H2AX, TTK, HBB, MKI67, TMPO, CENPN, AURKA, MAD2L1, CDK2, PRC1, YKT6, DBF4, EXOSC4, SPARCL1,
DLGAP5, BUB1, GINS3, EXO1, NT5DC2, CENPU, CSE1L, ORC6, CCNB2, MCM2, PBK, TACC3, KIF11, CDC45, CSTA, KIF23, RFC4, TK1, KIF18B, ANP32E, UBE2C, OIP5, ZWILCH, PLK4, HSPA2,
FOXM1, BLM, CKS1B, CDC7, SPON1, STMN1, SUV39H1, S100A9, COL3A1, CHEK2, MCM7, CDC6, USP1, APOBEC3B, MCM5, GINS2, SMC4, SFRP4, ZWINT, KIF15, ESPL1, SDC2, GGCT, ATAD2, PIMREG,
COL5A1, MELK, RAD51, RAD51AP1, CDKN3, KIF14, ACD, MCM6, SPDL1, RFC3, BIRC5, KHDRBS3, NEK2, PSMC3IP, SLC1A4, SPC25, SPAG5, RFC2, SKP2, LTF, CSRP2, TOP2A, DTL, CENPA, SHCBP1,
TPX2, NCAPG2, MCM10, POLE2, TIPIN, ASF1B, MYBL2, NCAPG, CEP55, LOXL1, KIF20A, UCHL5, MCM3, FANCI, GINS1, KRT13, KLF2, ALDH1A3, COL1A1, LAMP5, ASPM, CDT1, CDC20, FGFR3, TRBC1,
CYCS, LMNB2, AEBP1, MCM4, EZH2, IL1R2, IDH2, RFC5, RRM2, CCNA2, DHRS2, SRSF3, VRK1, TDO2, KMO, NCAPH, CDCA3, CDK1, HJURP, RAD54B, LMNB1, PRIM1, E2F8, DSCC1, FEN1,
PARP2, SERPINE1, HMGB2, TRIP13, LYZ, CDC25A, H2AZ1, EIF4EBP1, BRCA1, TIMELESS, DCK, KIF4A, DHFR, AMD1, GGH

Gene set: LJP006 A549 24H-NVP-TAE684-3.33
